Gene set: CPC009 MCF7 6H-BRD-K96083840-10.0
Species: Homo sapiens
Database: Enrichr library LINCS L1000 Chem Pert
Set type: genes differentially expressed after treatment with a drug or compound
Resource: https://clue.io/

Up-regulated or higher (36):
ABHD6 AHCYL2 APOE ATP2B3 AURKA BRD4 CDC45 CENPS CLDND1 CNPPD1 CPNE6 CTNNAL1 CTR9 DCAF8 DNMT1 DUSP7 ESR1 GATA3 HMBS HSPG2 IGF1R KIF22 LGMN LHX1 MVB12B
NFIB NFKBIE NOP14-AS1 NOTCH2 PI3 PRPF18 RASA1 SEC63 SFRP1 SLITRK2 TXNRD1

Down-regulated or lower (61):
SGF29, HESX1, KIF14, TRAM2, BBIP1, ABHD5, TGM3, ARHGAP25, GCAT, ATP2A3, ST7, L1CAM, GP2, DKFZP434A062, CD53, ATF4, CRB1, ATP6V1E1, CLCNKB, DSCR4, HSBP1, PSMC6, BLNK, L1TD1, BABAM2,
DHRS2, CDC14B, PRKCI, NUBP2, PVRIG, ENPP1, AFF1, CD7, CD55, AGXT, EHD1, GM2A, PRB1, BEX4, CLDN7, CLTB, HDAC6, KNL1, SMG7-AS1, ITGA6, ALX3, ART4, DDX49, CDK1, DDX19A,
GPR31, ATP6V0E1, ATXN7L1, BLOC1S1, TMEM164, PPP4C, EIF1AX, DNAJC9, CASP1, ITGA2B, ATG12
